# Fenofibrate-215 mg/kg in Corn Oil-Rat-Skeletal muscle-3d

Organism: Rattus norvegicus
Source: Enrichr library DrugMatrix
Set type: genes differentially expressed in rat or human cells and tissues after a compound
Resource: https://ntp.niehs.nih.gov/drugmatrix/

Up-regulated or higher (300):
Abcf2 Abi3bp Abtb1 Acaa2 Acadl Acadm Acads Acadvl Acat1 Acot13 Acox1 Acsl4 Acta1 Actn2 Actn3 Acy1 Adamtsl4 Adprs Afg3l2 Agl Akr1b1 Anapc5 Ankmy2 Ankrd9 Anp32e
Apoe Aqp4 Arid2 Arl1 Arl8b Asb8 Atg101 Atp1a2 Atp1b1 Atp5f1a Atp5f1c Atp5f1d Bag1 Bag3 Bckdk Bhlhe41 Bsg Btbd1 C13h1orf115 C20h6orf136 Camk2b Cavin3 Cd36 Cd74 Cdadc1
Cdc50a Cdk11bl1 Chac1 Cisd1 Ckm Clk4 Clpx Cnppd1 Coa5 Cog2 Commd8 Cops2 Cops4 Cops9 Coq10a Cox10 Cox18 Cox19 Cox6a2 Cox7a2l Cox7b Cox8b Cpeb4 Cpt1b Cpt2
Crat Cs Cstb Ctdsp1 Ctsf Ctsh Cxcl9 Cyb5a Dab2ip Dcn Dcxr Decr1 Dgat2 Diaph1 Dnajc9 Dnpep Dock9 Dpp7 Dusp2 Ece1 Echs1 Eif4e Eif4ebp1 Emc2 Emc3
Entpd4 Etfb Exosc5 Fabp1 Fam111a Fam76a Fbxo6 Fez2 Fgl2 Fhl1 Fkbp5 Fth1 Fundc1 G3bp2 Gbe1 Glul Gnpat Golga4 Gpc1 Gpcpd1 Gpihbp1 Gpx3 Grpel1 Gstp1 H1f0
Hadh Hadhb Hbs1l Herpud1 Hprt1 Hrc Id3 Idh3g Iftap Immt Ing4 Ipo13 Irf7 Kdelr3 Kgd4 Klf9 Ldhb Lgals3 Lias LOC100125365 LOC120101643 LOC685548 Lrg1 Ltbp4 Macrod1
Maf1 Marchf6 Mbp Mcee Mfn2 Mgp Mif Mlip Mllt6 Mlycd Mmrn2 Mpz Mrpl10 Mrpl16 Mrpl21 Mrpl30 Mrpl41 Mrpl9 Mrps12 Mrps35 Mrps7 Mrps9 Msrb1 Mybpc1 Mybpc2
Myf6 Myh11 Myl11 Myl3 Mypn Nap1l4 Napa Ndufa10l1 Ndufa5 Ndufb10 Ndufb11 Ndufb5 Ndufs7 Nnt Nol3 Nomo1 Nploc4 Npm1 Nr1d2 Nrbp2 Nsmaf Nudt7 Obscn Oxa1l Pacc1
Pan3 Park7 Pcbp4 Pccb Pde4dip Pdk2 Pdk4 Pdp1 Pfkfb1 Pfkm Pgap6 Phb2 Phlda3 Plbd1 Plec Plpp7 Pmp22 Pnpla2 Poglut3 Polr2i Popdc1 Ppp1cb Ppp1r3c Ppp2ca Psma1
Psmb3 Psmb7 Psmc2 Psmd12 Psmd6 Psme4 Ptgr2 Ptp4a3 Ramp2 Rbm39 Rere Retsat Rfx7 Rhot1 Rnase4 Rpl10 Rpl6 Rps19 Rps6 Rrp7a Sar1b Scarb1 Scn7a Scnm1 Sdf4
Sdhb Secisbp2l Selenop Serping1 Sf3b2 Sh2b2 Slc12a2 Slc25a20 Snx33 Son Sorbs1 Sparc Sparcl1 St3gal6 Dst Sypl1 Tagln Tcea3 Timm8a1 Timp2 Tjp1 Tmem126a Tmem147 Tmem14c Tmem176a
Tmem256 Tmem38a Tmem65 Tmem82 Tmt1a Tnni2 Tns1 Tspan3 Ttc1 Txnip Ube2b Ubl3 Use1 Usp2 Vamp5 Vdac2 Vegfa Vim Wbp2 Wdr83os Ybx3 Yipf1 Ypel3 Zdhhc4 Zfp36l2

Down-regulated or lower (299):
Dhrs7c, Hmgb1, Cldnd1, Ppp4r3a, Rrad, Pgk1, Rps7-ps20, Six1, Uqcc2, Csrp3, Igfbp5, Ddit4l, Hhatl, Mrfap1, Rgs5, Hspa5, Ttc7b, Myot, Tmem11, Kdelr2, Map2k5, Col5a1, Nexn, Cept1, Eif2s2,
Cdc42, Tmem263, Smad5, Idh3a, Spop, Rraga, Slc25a3, Hnrnpm, Tomm20, Dynll1, Ldhal1, Dstn, Mob4, Smpd1, Ugp2, Baat, Tpm4, Wdr1, Psmd2, Pecr, Tpm2, Memo1, Qki, Rtn2, Casq1,
Rpl35a, Dyrk2, Ppp1ca, Ndufb7, Desi2, Gadd45gip1, Psmb4, Bzw2, Ppp3ca, Klhl7, Vdac3, Pgam1, Xirp1, Snw1, Hmga2, Uso1, Sub1, Mrpl18, Psma2, Apln, Tmed7, Macir, Ostf1, Tjap1, Acsl3,
Rpl32, Micos10, Adora3, Rps20, Rab28, Chordc1, Cfl1, Rps10, Rnf7, Banf1, Sumo3, Slc4a1ap, Slc25a4, Ptcd3, Stx4, Ldha, Vps51, Ccng1, Prph, Klc1, Sert1, Glod5, Ghdc, Tacr1, Pklr,
Nnat, Phkg1, Tubb4b, Rnpep, Ndufaf8, Cycs, Smtnl2, Dscc1, Hopx, Mrps5, Rtl8a, Itgb1bp2, Selenof, Txlnb, Lmcd1, Cdkn1c, Atp5pb, Cdh13, Rangrf, RGD1565157, Atp5po, Mgat3, Ndufs6, Cav3, Anxa1,
P4ha1, Atp5mc3, Scn1b, Popdc2, Ppp3r1, Hsbp1, Ntmt1, Paics, Tceal9, Ndufa3, Kat2b, Rps17, Marcks, Plpp3, Stac3, Lgals1, Fcna, Vash2, G0s2, RGD1561181, Akr1a1, Mxd4, Cryab, Gask1b, Tmem109,
Ybx1, Kmt5a, C1qbp, Tmod1, Hspb8, Tmcc2, Prdx1, Gsta2, Hspa8, Arl6ip5, Pdlim1, Hmgn3, Mtdh, Postn, Anxa5, Pcolce, Serpinh1, Col14a1, Nrep, Jade1, Hrg, Tfrc, Pfdn1, Tmbim6, Aopep,
Sh3bgr, Egln1, Stradb, Slc37a4, Mustn1, Col4a1, Clu, Eef1g, Tspan9, Plekhb2, Mag, Fitm1, Pabir1, Uqcrc2, Mpc1, Ube3c, Cpa1, Fam120a, Csde1, Cct2, Ola1, Rps8, Fam174a, Ndfip1, Jtb,
Clta, Mapk6, Isca1, Pdlim3, Cox5a, Septin2, Hacd1, Nptxr, Isg20l1, Raly, Ppp2cb, Dusp3, Cavin1, Acta2, Smarcd3, Tgoln2, Slc16a3, Ube2g1, Timm23, Degs1, Dusp8, Eln, Eef1b2, Sgcb, Chst10,
Lgalsl, Ifrd1, Cacybp, Tmed10, Rps5, Mrps28, Nek7, Npc2, Ampd1, Tmed9, Rack1, Col6a1, Rnf2, Calm3, Ibsp, Capn15, Hypk, Bin1, Nme2, Tagln2, Sdhd, Dph3, Pts, Tle5, Atp5mc1,
Tpm1, Zfp142, Trim72, Calm2, Ccdc80, Cacna2d1, Palm2akap2, Bzw1, Trak2, Rpl29, Rps3a, Phospho1, Dapk1, Ccr5, Stbd1, Mllt3, Atp5mf, Ldb3, Inhbe, Dot1l, Bpgm, Ndufb2, Wsb2, Mrpl27, Rpl39,
Mybph, Tsc22d4, Micu2, Ca3, Bmal1, Tnfrsf12a, Fem1b, Mylk2, Uqcrh, Ran, Suclg1, Nop10, Hspb6, Tppp3, Ndufs2, Akt1, Cav1, Gdf1, Tuba1b, Eif2s1, Ahdc1, Ehd1, Abra, Prepl
